RAF1 knockdown 96h PC3
Homo sapiens, Enrichr library L1000 Kinase and GPCR Perturbations

Set type: genes differentially expressed after knockdown, knockout, mutation or overexpression of the named gene
Resource: https://clue.io/

Up-regulated or higher (300):
ABCC10 ACAP1 ACHE ACTG1 ACTR5 ACVR1 ADAMTS7 ADARB2 ADGRD2 AFG2B AGFG2 AGL AGRP ALKBH4 ALX3 AMELY ANP32CP APBB1 ARVCF ASAP3 ASCL3 ATP12A ATXN2L AVPR2 B3GALT1
B3GALT5 BRD7P3 BRF1 BRS3 BTNL2 BTNL3 C13ORF41 C14ORF56 C1orf159 C5AR2 CACNA1I CADM4 CAMK4 CAPN10 CATSPERG CCDC134 CCDC57 CCR8 CDADC1 CDC14A CEMP1 CHRNE CNPY4 COL19A1 COLEC10
CORT CPLX2 CRX CRYGB CTAGE11P CWC25 DCAF13 DCAF4 DDX28 DENND6B DGCR6L DIAPH2-AS1 DLG4 DOCK9 DRD4 DUS2 EDA EHMT1 EIF3F ENTPD2 EPHB4 ERICH1 ESRRB ETV3 EXOC7
EXTL1 FAM174B FAM182B FAM66D FBXL18 FCGR1BP FGF21 FLJ20712 FMO6P FOXE3 FOXO4 FUBP1 GABARAPL3 GABPB1-IT1 GABRB2 GH2 GIPR GJA9 GLRA1 GMEB1 GNAI1 GOLGA6A GPR12 GPR22 GPS1
GPX5 GRN H2AC15 H2BC13 HES2 HIC1 HLA-DOA HLA-DRB6 HNF4A HRH2 HTR6 IFNA2 IFT88 IGFALS IGHG1 IL1RAPL2 INE1 KCNA4 KCNJ5 KIAA0509 KIAA1654 KIF25 KISS1 KLHL20 KLHL35
KLK15 KNOP1 KRTAP2-4 LARGE1 LINC01711 LINC02249 LINC03124 LOC100130331 LOC100288594 LOC100294145 LOC100506571 LOC145678 LOC441601 LOC729164 LRCH4 LTK LUZP4 LY6G6E MAG MAGEC2 MASP1 MC3R MCOLN1 MCPH1 MDM4
MED25 MGAT5 MICU1 MIER2 MMP26 MOGAT2 MOS MPPED1 MUSK MYL10 MYO3A NBPF10 NBR2 NCAM2 NCOA2 NCOR2 NEUROD2 NFKB2 NOSIP NOX3 NPFFR1 NR5A1 NTRK3 NUDT7 NYX
OPRD1 OR10C1 OR2H2 OR7E19P OTOR PACC1 PAPOLG PAX7 PAX8 PBX2 PCDHGA8 PCDHGC3 PDCD2 PDE11A PEX5 PGS1 PHAF1 PIAS1 PIP4K2B PITX3 PKD1L1-AS1 PLAAT2 PNPLA2 POU2F2 POU3F1
PPBPP2 PRKACG PSG2 PTCH2 PTGER1 PVT1 QPCTL RAD17 RAD52 RAI1 RALGPS1 RBFA RBMXL2 RCVRN RGS7 RGSL1 RHPN1-AS1 RMC1 RNF122 RNF17 RPL12 RPL24 RPL7 RPS16 RPS28
RPS5 RREB1 RRN3P1 RSU1 RUNX1 RUNX2 SAMD4B SARDH SCN2B SCRN3 SCUBE3 SEC14L5 SEMA7A SH3BP2 SIRT5 SLC12A4 SLC16A8 SLC19A4P SLC24A2 SLC25A23 SLC28A2 SLC6A11 SLC6A2 SLC9A5 SLIT1
SMG6 SMIM2 SMNDC1 SNED1 SNHG20 SOX30 SP3P SPACA1 SSTR3 SSX3 STK38 SUMO4 TACR1 TAS2R7 TAS2R8 TBC1D29P TBX1 TCF20 TCL6 TCP10L3 TEX11 TEX13A TLL2 TMEM121 TNFRSF13B
TNFRSF8 TNK2 TNKS TNPO2 TOM1L2 TPP1 TPT1 TRADD TRHR TRMT9B UCP3 ULK4 VCX2 VIPR2 WRNIP1 ZBP1 ZIM2 ZNF174 ZNF292 ZNF335 ZNF345 ZNF614 ZNF771 ZSCAN2 ZSWIM1

Down-regulated or lower (300):
BAP1, DTYMK, ATP6V1D, ANKS1B, EPM2A, ITGB1, THOC7, NOP16, PRODH2, MYEF2, FIRRM, TMEM109, MRPS18C, THAP7, SNRPA1, PTH, SND1-IT1, RAB30, CLTB, YY1AP1, GABRR1, MCF2, BEND5, TECPR2, TUBA4A,
TTC12, CNOT9, MAGEB3, GGA3, NPR1, FBXO4, PRKAR2A, PRKAA2, CASS4, STAT5B, CPT2, BTRC, ZMYM3, JMJD6, INVS, FGFR4, OSBPL10, TWF1, PYGO1, HNRNPA3P1, SMG7, ANXA2P3, KCNH6, H3-4, IL17RC,
DONSON, TPM1, ZNF780B, KDM8, ZNF586, ZNF682, PGRMC1, RCAN3, COBLL1, USH2A, EXOG, DCLRE1B, PKD2L2, DNPEP, UCHL5, CMKLR2, TLL1, TNFRSF11A, PYHIN1, PLK4, METTL22, SPAG5, HK1, ZNF549, SYDE1,
SEMA4F, PIGH, MSH3, JPT2, MGAT1, DGCR5, AARSD1, RAF1, GTF3C5, RNF40, PHTF1, ADIPOR1, TRAPPC2, XPO6, POGLUT1, FLT1, PLOD3, GTF2A1, TES, PHLDA3, CCSER2, PREX2, TRBV10-2, TFRC, HAUS5,
NRDE2, CDK1, CHAF1B, H4C13, CFAP74, ZKSCAN5, TNNT1, PDK3, SBSPON, RAB2A, PRDM10, GRAP, TARBP2, ABCC1, ZNF442, TEX28, MDM2, GRM1, HMGB1, TOX3, LBX1, TBC1D22A, GFOD1, FZR1, PEX13,
KAT2B, AURKA, OSGIN2, VCPIP1, AKIRIN2-AS1, RASSF8, DDX47, KSR1, BTC, NME7, SRD5A3, ELOVL6, USP53, TREH, PTTG2, DDX23, TLR8, KCNG1, UBE2O, IFT25, BAK1, LOC100506935, ADAMTS20, MYO19, POLR2C,
TBL1Y, BHMT2, KIAA0408, LPAL2, MCM5, ZNF471, LOC220077, KPNA1, ALAS1, KIF4A, PHACTR4, ITGAE, LAS1L, HABP2, PCDHB17P, DTNB, DSTYK, ZNF460, COLQ, SOX1, ADCY6, RAD51C, FAM76A, PLA2G12A, PUF60,
SNPH, SMPD2, TEX14, TADA3, GRM8, OR12D2, HMMR, NCS1, HHIPL2, ELP6, EMSY, LHCGR, IFT54, DENND5B, CENPM, NCLN, FAM224A, CNTN5, IFNA8, ATG3, SMC1A, CENPI, QTGAL, PLXNA2, MED31,
EXOSC2, RNF14, POLA2, DERA, PCDHB8, CLN6, SAR1A, ACOT9, RPS9, NME6, UMPS, AZGP1P1, ZNF225, CBX5, RFWD3, CCDC144A, NSD1, ASF1B, ACSL6, NF2, PAX4, PPY2P, SREBF2, CACYBP, TBX2,
H1-1, RAB9BP1, EMC3, CYP2D6, CHMP2B, DMC1, TRPC5, CDC6, RFC1, EFCAB11, PRDM16, ANKMY1, ZNF749, H2BC3, WDCP, ZNF355P, NF1, TRAIP, VCL, E2F1, RNF216, STARD8, LOC100505960, GBF1, CNDP2,
GLRA3, NCAPH2, TTTY2, CDCA3, TEX12, RAD51B, PRKCA, TUBA3C, HTR1A, KALRN, LOC100131298, GYPE, DPYSL4, AKAP5, NEUROG1, TMOD2, TIMELESS, TRPC1, ITGB1BP1, METAP1, CCDC198, HFE, TRIM3, KCNJ9, AP4S1,
PDE6C, PAQR5, KRT36, TK1, LOC100134713, ANKRD36BP2, SLC66A1, LINC00588, BTD, PCNX2, BTN2A3P, TNIP3, KIF20B, VPS45, RRP1B, GPR107, LDB3, CLOCK, LOXL2, RPP14, ARMH3, ARSB, RAD54L2, PFDN1, TIMM17B
